Organism: Homo sapiens
Source: Enrichr library LINCS L1000 Chem Pert
Set type: genes differentially expressed after treatment with a drug or compound
Resource: https://clue.io/

Up-regulated or higher (115):
ABCA4, ADH5, AKR1B1, ALDH3A2, ALPK3, AMDHD2, ANKRA2, ANP32A, AP1M2, APBA1, APBB2, APEH, APOE, APPBP2, ARHGEF3, ARHGEF6, ARID5A, ARIH1, ASRGL1, ATP1A1, ATP1B2, ATP6V1E1, BCLAF1, BIN3, BSPRY,
C1orf35, CCHCR1, CCL25, CDH3, CENPC, CEP72, CHMP1B, CIB2, CMAS, CNOT6, COPS7A, COPZ2, COQ8B, CORO1A, CST6, CTBP2, CYLD, DDX28, DICER1, DUSP3, DYNLT1, EDA, EDEM3, EML3, ETHE1,
EZH2, FBXL12, FNBP1, FSCN1, FSHB, GAA, GABRB3, GDI2, GFAP, GJB5, GLRX3, GOSR2, GPC4, GPR22, GUCY1B1, H3C11, HADHA, HAUS5, HDC, HEMK1, HLF, HNF4G, HNRNPAB, HRC, HSD17B11,
HSP90B1, HSPH1, IFNAR1, IGHM, ITGA4, JPT2, KBTBD2, KLHL21, KSR1, MAN2B1, MAP2K2, MEIS3P1, MELK, MNAT1, MPIG6B, MTHFD2, MTMR7, MVB12B, NBR1, NCR3, NOS3, NPRL2, NREP, PHGDH, PKP3,
POLG2, PRKAG2, PTK2B, RITA1, RNH1, SH3BP5, SPACA9, STIMATE, TCERG1, TRIM13, UBE2C, UBE3B, XYLB, ZC3H7B, ZNF586

Down-regulated or lower (62):
- ANK2 (ankyrin 2)
- ZNF862 (zinc finger protein 862)
- BMAL1 (basic helix-loop-helix ARNT like 1)
- ZNF821 (zinc finger protein 821)
- CEP104 (centrosomal protein 104)
- ZSCAN12 (zinc finger and SCAN domain containing 12)
- KCND3 (potassium voltage-gated channel subfamily D member 3)
- FKBP4 (FKBP prolyl isomerase 4)
- NOS2 (nitric oxide synthase 2)
- HESX1 (HESX homeobox 1)
- GPRASP3 (G protein-coupled receptor associated sorting protein family member 3)
- ANGEL2 (angel homolog 2)
- EGFR (epidermal growth factor receptor)
- AKT1 (AKT serine/threonine kinase 1)
- OR7C1 (olfactory receptor family 7 subfamily C member 1)
- PSME2 (proteasome activator subunit 2)
- INHBA (inhibin subunit beta A)
- ASGR1 (asialoglycoprotein receptor 1)
- CD33 (CD33 molecule)
- RASA1 (RAS p21 protein activator 1)
- MTCL1 (microtubule crosslinking factor 1)
- NRAS (NRAS proto-oncogene, GTPase)
- SPICE1 (spindle and centriole associated protein 1)
- DAXX (death domain associated protein)
- MAPKBP1 (mitogen-activated protein kinase binding protein 1)
- ATP2A3 (ATPase sarcoplasmic/endoplasmic reticulum Ca2+ transporting 3)
- CHL1 (cell adhesion molecule L1 like)
- CADM4 (cell adhesion molecule 4)
- CHN2 (chimerin 2)
- SMYD3 (SET and MYND domain containing 3)
- H2AC8 (H2A clustered histone 8)
- TOX4 (TOX high mobility group box family member 4)
- GRAMD4 (GRAM domain containing 4)
- ZNF83 (zinc finger protein 83)
- ARMC8 (armadillo repeat containing 8)
- ZYX (zyxin)
- AK4 (adenylate kinase 4)
- HNRNPC (heterogeneous nuclear ribonucleoprotein C)
- NFIB (nuclear factor I B)
- CMPK1 (cytidine/uridine monophosphate kinase 1)
- CENPA (centromere protein A)
- ACOT7 (acyl-CoA thioesterase 7)
- BTN3A1 (butyrophilin subfamily 3 member A1)
- AFF1 (ALF transcription elongation factor 1)
- GABBR1 (gamma-aminobutyric acid type B receptor subunit 1)
- CTRB2 (chymotrypsinogen B2)
- LINC01565 (long independently transcribed non-coding RNA 1565)
- ITCH (itchy E3 ubiquitin protein ligase)
- COPZ1 (coat protein complex I subunit zeta 1)
- FPGS (folylpolyglutamate synthase)
- ADAM17 (ADAM metallopeptidase domain 17)
- ANXA2 (annexin A2)
- TUBB6 (tubulin beta 6 class V)
- ERGIC3 (ERGIC and golgi 3)
- ATRX (ATRX chromatin remodeler)
- ETF1 (eukaryotic translation termination factor 1)
- IDH3G (isocitrate dehydrogenase (NAD(+)) 3 non-catalytic subunit gamma)
- BCAR3 (BCAR3 adaptor protein, NSP family member)
- CPNE3 (copine 3)
- CYB561D2 (cytochrome b561 family member D2)
- C6orf62 (chromosome 6 open reading frame 62)
- OXCT1 (3-oxoacid CoA-transferase 1)

Set: CPC014 A549 6H-b4313-10.0
